Set: AE-05-HA92_0.1uM
Species: Homo sapiens
Database: Harmonizome dataset NIBR DRUG-seq U2OS MoA Box Gene Expression Profiles
Description: Dose=0.1uM, 12-(4-methylpiperazin-1-yl)-6H-indolo[2,1-c][1,4]benzodiazepine, Mediator Release Inhibitors;GnRH (LHRH) Antagonists targeting GNRHR, GNRH1 (Novartis, 13505737)
Link: https://pubchem.ncbi.nlm.nih.gov/compound/13505737
Set type: drug perturbation
Association: gene-drug perturbation associations by differential expression of gene following drug perturbation
Measurement: gene expression by RNA-seq

Increased expression (2):
HHATL OVOL1

Decreased expression (1):
- GATA4 (GATA binding protein 4)
